Set: POU6F2
Species: Homo sapiens
Database: Harmonizome dataset CM4AI KOLF21J CRISPRi Gene Perturbation Atlas
Set type: gene perturbation
Association: gene-gene perturbation associations by differential expression of gene A following perturbation of gene B
Measurement: gene expression by RNA-seq

Increased expression (220):
CCDC116 MYBPC3 IL5RA PDZD9 OSR2 EPB42 CDKN2B TYRP1 TUBB1 TNFSF15 TNNI1 SLC16A11 LAPTM5 SLFN11 FAM167B TREM2 ALOX15 SERPINA10 ANKRD22 SPINK4 OPRL1 GPR25 TRIM73 SPACA1 PANO1
RNASE9 CYP4B1 SNAI2 VPREB3 CLEC2A IRX1 SP6 KLLN ITGB1BP2 RFPL2 ZNF556 OR2AJ1 SPDYE11 C1GALT1C1L TAS2R19 ACOT12 CPLX3 SGK2 LOC107986837 LORICRIN DERPC CCDC9B ROPN1L AVPR1B GPX6
PNLIPRP3 BMP15 PLAAT2 CCDC190 GARIN6 CATSPERH SAXO5 SPATA31H1 ANKRD42-DT H4C15 GREP1 H4C12 PVALEF SLC2A9 XKR3 HNRNPCL1 LECT2 C1QL2 CFAP45 LOC124909439 AMBP DMP1 KLHL35 MS4A6E INSRR
RASAL3 PIWIL3 GATA3 WNT9B NPIPB8 TIMD4 FMR1NB VCX3A MTMR11 TACR2 GPR75 SOX30 TG CYP2A6 S100Z CXCR6 CXCR5 CRYBB3 ADORA1 CERKL LRTM2 OPRK1 LRRC25 GOLGA6B GPR150
NOG NIM1K LRRC46 SPATA12 CLEC1A NIPAL4 MOS CHRNA1 FSHR EGR2 IFIT1B APBB1IP CDH17 PRSS38 DRD5 EMP1 COX6A2 CLEC4C SLC6A20 DND1 CPA2 SLC11A1 UBXN10 PLA2G4E HLA-DQB2
TEX36 EIF3CL WDFY4 ACTR3C SPHKAP GJB6 FOXP3 DUOXA1 F13A1 ADAM2 CD8A FGF10 RGS11 SFTA2 NTSR2 TGM4 CALML5 DHRS7C KLHDC1 TOPAZ1 ZNF831 DMTN MMP13 DOK7 PUS1
SFXN2 PIWIL2 IGFBP3 TBX6 DDX47 OSBPL7 LOC112694756 RBP2 F10 IGSF6 DCLK2 VSTM2L MFAP4 KIZ CLTB KBTBD12 ALKBH1 CAMK4 GTF2I STK36 LONRF1 OXNAD1 CRYM PNPLA7 WIF1
TP53I11 ATF2 TPO DCP1A RUVBL1 FUNDC2 HCST PCDHGB4 GPR87 MAMLD1 CDCA7L DNAH2 REELD1 H3C13 NPPA FAM153A SNRNP200 LHX6 PARVG AFAP1L2 RBBP7 LRRFIP2 PI4K2A YOD1 FAM110B
CTCF DNAH17 SPRYD3 TRIM32 ZNF416 TIMM21 MTMR3 DDX39B MAP4 NOL7 TMBIM4 TMEM43 FMN1 BSDC1 HAUS4 LRFN1 UPK1A DCLRE1A PATJ EGLN3

Decreased expression (105):
- OPN1SW (opsin 1, short wave sensitive)
- EFCAB8 (EF-hand calcium binding domain 8)
- TIE1 (tyrosine kinase with immunoglobulin like and EGF like domains 1)
- RLN1 (relaxin 1)
- POM121L2 (POM121 transmembrane nucleoporin like 2)
- AGBL4 (AGBL carboxypeptidase 4)
- CD5 (CD5 molecule)
- OAS3 (2'-5'-oligoadenylate synthetase 3)
- IDO2 (indoleamine 2,3-dioxygenase 2)
- ZBED6 (zinc finger BED-type containing 6)
- SPATA32 (spermatogenesis associated 32)
- NR0B1 (nuclear receptor subfamily 0 group B member 1)
- ACAN (aggrecan)
- MSANTD1 (Myb/SANT DNA binding domain containing 1)
- C9orf152 (chromosome 9 open reading frame 152)
- MGARP (mitochondria localized glutamic acid rich protein)
- TAL2 (TAL bHLH transcription factor 2)
- SFXN3 (sideroflexin 3)
- PLK5 (polo like kinase 5 (inactive))
- LRRTM1 (leucine rich repeat transmembrane neuronal 1)
- CAPS (calcyphosine)
- CHRNG (cholinergic receptor nicotinic gamma subunit)
- FAM167A (family with sequence similarity 167 member A)
- PODN (podocan)
- MAGIX (MAGI family member, X-linked)
- CEBPA (CCAAT enhancer binding protein alpha)
- KIF1C-AS1 (KIF1C antisense RNA 1)
- KRTAP5-11 (keratin associated protein 5-11)
- ENTPD2 (ectonucleoside triphosphate diphosphohydrolase 2)
- TEKT5 (tektin 5)
- VEGFD (vascular endothelial growth factor D)
- BNC1 (basonuclin zinc finger protein 1)
- TMPPE (transmembrane protein with metallophosphoesterase domain)
- KCNA3 (potassium voltage-gated channel subfamily A member 3)
- ATP5MGL (ATP synthase membrane subunit g like)
- TEX46 (testis expressed 46)
- CYS1 (cystin 1)
- CD52 (CD52 molecule)
- TMEM204 (transmembrane protein 204)
- CDC20B (cell division cycle 20B)
- LRRIQ3 (leucine rich repeats and IQ motif containing 3)
- HSD17B13 (hydroxysteroid 17-beta dehydrogenase 13)
- VSTM5 (V-set and transmembrane domain containing 5)
- RHBG (Rh family B glycoprotein)
- MDGA1 (MAM domain containing glycosylphosphatidylinositol anchor 1)
- VAV3 (vav guanine nucleotide exchange factor 3)
- UBXN11 (UBX domain protein 11)
- NCALD (neurocalcin delta)
- NOS2 (nitric oxide synthase 2)
- LIN37 (lin-37 DREAM MuvB core complex component)
- FAM178B (family with sequence similarity 178 member B)
- DCLK3 (doublecortin like kinase 3)
- SCN4B (sodium voltage-gated channel beta subunit 4)
- NPAS2 (neuronal PAS domain protein 2)
- SLC6A8 (solute carrier family 6 member 8)
- FBXO16 (F-box protein 16)
- TMEM218 (transmembrane protein 218)
- RSPO4 (R-spondin 4)
- STX12 (syntaxin 12)
- DNAJB14 (DnaJ heat shock protein family (Hsp40) member B14)
- WDR5 (WD repeat domain 5)
- TEX9 (testis expressed 9)
- CDK7 (cyclin dependent kinase 7)
- AMZ2 (archaelysin family metallopeptidase 2)
- B3GNT4 (UDP-GlcNAc:betaGal beta-1,3-N-acetylglucosaminyltransferase 4)
- ECT2L (epithelial cell transforming 2 like)
- KLF9 (KLF transcription factor 9)
- ZCCHC18 (zinc finger CCHC-type containing 18)
- TNC (tenascin C)
- H4C13 (H4 clustered histone 13)
- H3C14 (H3 clustered histone 14)
- RPUSD1 (RNA pseudouridine synthase domain containing 1)
- GPI (glucose-6-phosphate isomerase)
- NEB (nebulin)
- C14orf39 (chromosome 14 open reading frame 39)
- BTK (Bruton tyrosine kinase)
- TMEM165 (transmembrane protein 165)
- ARHGDIG (Rho GDP dissociation inhibitor gamma)
- ANXA2 (annexin A2)
- CLTCL1 (clathrin heavy chain like 1)
- RBKS (ribokinase)
- PUSL1 (pseudouridine synthase like 1)
- PDGFD (platelet derived growth factor D)
- PTN (pleiotrophin)
- SLC5A6 (solute carrier family 5 member 6)
- PIK3R3 (phosphoinositide-3-kinase regulatory subunit 3)
- IKZF5 (IKAROS family zinc finger 5)
- BRD10 (bromodomain containing 10)
- PPARGC1B (PPARG coactivator 1 beta)
- ZNF584 (zinc finger protein 584)
- FRY (FRY microtubule binding protein)
- MBTPS2 (membrane bound transcription factor peptidase, site 2)
- LPCAT4 (lysophosphatidylcholine acyltransferase 4)
- LMAN2 (lectin, mannose binding 2)
- MMGT1 (membrane magnesium transporter 1)
- CCDC125 (coiled-coil domain containing 125)
- RPP14 (ribonuclease P/MRP subunit p14)
- LYSET (lysosomal enzyme trafficking factor)
- ARC (activity regulated cytoskeleton associated protein)
- BRPF1 (bromodomain and PHD finger containing 1)
- SRXN1 (sulfiredoxin 1)
- GATAD2B (GATA zinc finger domain containing 2B)
- SPIDR (scaffold protein involved in DNA repair)
- SMOC2 (SPARC related modular calcium binding 2)
- TRIM56 (tripartite motif containing 56)
